# MKKS

Organism: Homo sapiens
Source: Harmonizome dataset CM4AI KOLF21J CRISPRi Gene Perturbation Atlas
Set type: gene perturbation
Association: gene-gene perturbation associations by differential expression of gene A following perturbation of gene B
Measurement: gene expression by RNA-seq

McKusick-Kaufman syndrome. This gene encodes a protein which shares sequence similarity with other members of the type II chaperonin family. The encoded protein is a centrosome-shuttling protein and plays an important role in cytokinesis. This protein also interacts with other type II chaperonin members to form a complex known as the BBSome, which involves ciliary membrane biogenesis. This protein is encoded by a downstream open reading frame (dORF). Several upstream open reading frames (uORFs) have been identified, which repress the translation of the dORF, and two of which can encode small mitochondrial membrane proteins. Mutations in this gene have been observed in patients with Bardet-Biedl syndrome type 6, also known as McKusick-Kaufman syndrome. Alternative splicing results in multiple transcript variants. [provided by RefSeq, Nov 2013] (NCBI Entrez Gene Database, 8195)

Increased expression (198):
TUBB8, OTOP2, OSR2, MTMR2, CRYGA, OR10A2, C10orf90, IRF5, TMEM151A, THBD, RHOXF2, AKNAD1, RHOJ, TES, SLC6A12, RASA4, PSORS1C2, MFAP4, CD80, MAPK11, TSPAN19, OR1B1, STAB2, MAP3K4-AS1, RERGL,
TMPRSS11F, SRMS, CD93, CD5, TUBA3D, FOXL1, PIGZ, PTPRC, ZNF99, SAA4, HEXB, CARD18, GJB1, SLC16A1, FETUB, PLCH2, CEP295NL, RPP30, MUSK, ADH1B, MATR3, PDZD9, NRAP, ZNF503, SERPINA11,
ENTHD1, NANOS2, CELA3A, ABHD16B, PNMA5, TNFSF15, GPR21, MAGEB3, LOC124901449, GIPC3, DDC, GBP6, PSPH, ZAR1, ST6GALNAC2, RD3, FMOD, C20orf202, FBH1, PMIS2, GLYATL1B, UBE2L5, TEX13C, GARIN6, GARIN4,
CHCT1, MPIG6B, CIROP, CCDC198, RSPH4A, APOBEC3A, PIWIL3, CREB3L3, GZMA, SCRT1, CACNA1S, CYP3A4, PRRG2, DNAAF8, ZSWIM2, EXOC3L4, GSC, PROX2, IQCF1, TMEM40, MIOX, MYPN, PCDHGC4, GDF6, LRRC71,
MS4A13, TEX101, COA1, WNT10A, KLF1, WFDC1, SCX, CALB2, WDR4, DRD2, ALOXE3, ISL2, NOX1, CPSF4L, POU3F2, TECRL, WDFY2, C17orf107, PCDHGB2, LRRC43, NUP93, SYNE3, RGCC, FBXO47, CD27,
MYH7B, HMGB4, NYX, ERVV-1, GPR142, ASXL2, LAMB1, OR5B2, CA5A, EGR3, MATN1, OR52N2, AICDA, PPIG, FCRL1, CTSS, DAPL1, POTEE, ANKRD2, CD34, KCNU1, ANKK1, MPP4, ETV2, GALR3,
MRC1, LGALS2, LGI1, NPIPA8, GNRH2, LGALS4, MUC22, RTN4R, KIAA2012, C9orf152, GRAPL, UBE2U, PADI1, PTGER2, OR51I2, PAIP2, CREB5, PKD2L1, MS4A15, ISLR2, EDDM3A, ZPBP2, TREML1, ACTR2, EBPL,
CHD7, ZCCHC10, TRPC6, SPP1, MMACHC, RNF41, POU3F1, TCF4, CCDC107, GPR141, ZNF487, MEGF9, FBXO15, PDIA4, DNAI7, ACTN4, MPPE1, TACO1, STIM1, RRM2, PTGES2, SOHLH2, ANK2

Decreased expression (101):
- TAFA1 (TAFA chemokine like family member 1)
- GABRR3 (gamma-aminobutyric acid type A receptor subunit rho3)
- QPRT (quinolinate phosphoribosyltransferase)
- UBOX5 (U-box domain containing 5)
- OSMR (oncostatin M receptor)
- MYH15 (myosin heavy chain 15)
- PXDC1 (PX domain containing 1)
- METTL9 (methyltransferase 9, His-X-His N1(pi)-histidine)
- EBI3 (Epstein-Barr virus induced 3)
- SETD7 (SET domain containing 7, histone lysine methyltransferase)
- RBM39 (RNA binding motif protein 39)
- PDPK1 (3-phosphoinositide dependent protein kinase 1)
- POPDC3 (popeye domain cAMP effector 3)
- SP4 (Sp4 transcription factor)
- PCDHB2 (protocadherin beta 2)
- SHC2 (SHC adaptor protein 2)
- MIDN (midnolin)
- STAM2 (signal transducing adaptor molecule 2)
- TNFRSF13C (TNF receptor superfamily member 13C)
- NYAP1 (neuronal tyrosine phosphorylated phosphoinositide-3-kinase adaptor 1)
- ERLIN1 (ER lipid raft associated 1)
- ELAC1 (elaC ribonuclease Z 1)
- TAS2R30 (taste 2 receptor member 30)
- CDKL5 (cyclin dependent kinase like 5)
- PRDM6 (PR/SET domain 6)
- LYG2 (lysozyme g2)
- TMEM238L (transmembrane protein 238 like)
- CCDC134 (coiled-coil domain containing 134)
- EPHA10 (EPH receptor A10)
- SLX4IP (SLX4 interacting protein)
- ADGRD2 (adhesion G protein-coupled receptor D2)
- DRC3 (dynein regulatory complex subunit 3)
- TMEM254 (transmembrane protein 254)
- TNS1-AS1 (TNS1 antisense RNA 1)
- TASOR2 (transcription activation suppressor family member 2)
- SAPCD1 (suppressor APC domain containing 1)
- GRM6 (glutamate metabotropic receptor 6)
- TFAP2E (transcription factor AP-2 epsilon)
- FAM240C (family with sequence similarity 240 member C)
- SMAD9 (SMAD family member 9)
- INTS15 (integrator complex subunit 15)
- PLEKHF2 (pleckstrin homology and FYVE domain containing 2)
- ZNF680 (zinc finger protein 680)
- CHD9NB (CHD9 neighbor)
- KIAA1614 (KIAA1614)
- CD46 (CD46 molecule)
- CCDC120 (coiled-coil domain containing 120)
- OR2A42 (olfactory receptor family 2 subfamily A member 42)
- TACC2 (transforming acidic coiled-coil containing protein 2)
- RRP15 (ribosomal RNA processing 15 homolog)
- IRGQ (immunity related GTPase Q)
- FAM186A (family with sequence similarity 186 member A)
- CCDC13 (coiled-coil domain containing 13)
- HEATR9 (HEAT repeat containing 9)
- SLC36A2 (solute carrier family 36 member 2)
- ZAN (zonadhesin)
- LOC122526780 (uncharacterized LOC122526780)
- DUSP9 (dual specificity phosphatase 9)
- SRL (sarcalumenin)
- DGAT2L6 (diacylglycerol O-acyltransferase 2 like 6)
- NBPF20 (NBPF member 20)
- PPP1R3A (protein phosphatase 1 regulatory subunit 3A)
- SLC51B (SLC51 subunit beta)
- CACNA2D4 (calcium voltage-gated channel auxiliary subunit alpha2delta 4)
- STMND1 (stathmin domain containing 1)
- KCNC2 (potassium voltage-gated channel subfamily C member 2)
- DUSP26 (dual specificity phosphatase 26)
- FNDC8 (fibronectin type III domain containing 8)
- GABRB1 (gamma-aminobutyric acid type A receptor subunit beta1)
- SV2C (synaptic vesicle glycoprotein 2C)
- KLHL41 (kelch like family member 41)
- CAMK2G (calcium/calmodulin dependent protein kinase II gamma)
- F2RL3 (F2R like thrombin or trypsin receptor 3)
- FBXL22 (F-box and leucine rich repeat protein 22)
- KRT17 (keratin 17)
- SLC23A1 (solute carrier family 23 member 1)
- ARSI (arylsulfatase family member I)
- SERF1A (small EDRK-rich factor 1A)
- CORO6 (coronin 6)
- ADAMTSL2 (ADAMTS like 2)
- HIC1 (HIC ZBTB transcriptional repressor 1)
- PKD1L1 (polycystin 1 like 1, transient receptor potential channel interacting)
- TMC6 (transmembrane channel like 6)
- CASZ1 (castor zinc finger 1)
- TFB1M (transcription factor B1, mitochondrial)
- IDI2 (isopentenyl-diphosphate delta isomerase 2)
- PCSK9 (proprotein convertase subtilisin/kexin type 9)
- GNAZ (G protein subunit alpha z)
- THEM4 (thioesterase superfamily member 4)
- RPA1 (replication protein A1)
- VPS41 (VPS41 subunit of HOPS complex)
- SAP25 (Sin3A associated protein 25)
- COL6A6 (collagen type VI alpha 6 chain)
- LRATD2 (LRAT domain containing 2)
- ELP4 (elongator acetyltransferase complex subunit 4)
- DAZAP1 (DAZ associated protein 1)
- NUDT6 (nudix hydrolase 6)
- SEC22A (SEC22 homolog A, vesicle trafficking protein)
- PKNOX1 (PBX/knotted 1 homeobox 1)
- DHX38 (DEAH-box helicase 38)
- FAM162A (family with sequence similarity 162 member A)
